Set: LJP007 A375 24H-vandetanib-10
Species: Homo sapiens
Database: Enrichr library LINCS L1000 Chem Pert
Set type: genes differentially expressed after treatment with a drug or compound
Resource: https://clue.io/

Up-regulated or higher (151):
MAGED1, NEU1, SCNN1A, ACAT2, IDI1, TPP1, SELENOP, SQLE, SREBF1, SREBF2, ACLY, FDPS, TYR, MXRA5, STXBP1, ACACA, AVPI1, FASN, MEF2C, GSTA4, F13A1, MSMO1, CHMP1B, FADS1, ATXN1,
MTUS1, ERG28, ELOVL6, ALDOC, DUSP4, VAT1, MAGEA6, FADS2, SLC16A6, SULT1A1, R3HDM2, SDCBP, MEIS1, ME1, SERPINB3, CYP51A1, SLC7A7, GLRX, SORD, CHAC1, ID4, MAGEA3, LAPTM4B, LIPA, TUBA1A,
MLANA, CD55, EMP3, SPP1, PBXIP1, MOCOS, PTGS1, GPR137B, ALDH3A2, ASCL1, IGFBP3, GAGE3, PAIP1, MMP11, RHOV, EBP, NUPR1, EPB41L3, ANK2, ORAI3, NEBL, EPHX1, TM7SF2, WFDC1, HSPA2,
MXI1, LEF1, NIPSNAP1, LSS, MAGEA12, SERPINE2, TMEM45A, NCF4, SEMA3A, DHCR24, MITF, MVP, ACSL3, DBI, BEX4, BBLN, NPIPB3, HMOX1, GPRC5A, INSIG1, AHNAK2, SMPDL3A, ETS2, COL1A1, FABP7,
WIPI1, CLEC11A, NREP, EIF1AY, QPCT, DAZAP2, HMGCS1, TKT, SSX1, SLC67A1, SPTSSA, HSD17B7, DUSP10, DHCR7, SQSTM1, GULP1, IDH1, SVIL, MAPT, FDFT1, FXYD3, BEX1, SC5D, SCARB1, ASS1,
PSAP, LGALS3BP, GPNMB, GAS7, NR1H2, SERPINB4, C14orf132, PIR, FGG, LDLR, OSBPL1A, JUND, ADD3, ALDOA, SHTN1, TST, RAB5B, CEACAM6, CKB, RPS4Y1, CAPN3, GPATCH8, PFDN5, NSDHL, HMGCR,
SCD

Down-regulated or lower (106):
AKR1C3 ARHGEF10 ASF1B ASPM AZGP1 BIRC5 BUB1 C6orf62 CA12 CA2 CAMP CCNA2 CCNB2 CCND2 CDC20 CDC25A CDK1 CENPA CHEK1 CHI3L1 CKS1B CLPX CRABP1 CRIM1 CTNNAL1
CYTL1 DLGAP5 DONSON DTL DUSP2 EFEMP1 ENPP2 EPHA3 ERG FGFR1 FHL1 FKBP11 FOXM1 FSTL1 GATA3 GINS2 HJURP HMGB2 HOXA5 HOXC6 HPRT1 HSPH1 IFRD2 IGFBP7 IGHM
JMJD6 KIF14 KIF20A KRT5 KRT7 LMNB1 LOX LOXL2 LTF MAP4K4 MCM10 MELK MLF1 MMP9 MOK MYBL1 MYBL2 MYBPC1 NDC80 NEK2 PBK PCK1 PCLAF PCNA PLBD1
PLK1 POLE2 POSTN RARRES1 SDC2 SEMA3C SERPINA1 SLC5A6 SMURF2 SMYD2 SNRPB STMN1 SUV39H1 TCL1A TFF1 TFF3 TIPIN TMPO TMSB15A TOP2A TPM1 TRIP13 TTK TYMS UBE2C
VCAM1 VOPP1 YKT6 ZEB1 ZMYM2 ZWILCH
